Organism: Homo sapiens
Source: Enrichr library L1000 Kinase and GPCR Perturbations
Set type: genes differentially expressed after knockdown, knockout, mutation or overexpression of the named gene
Resource: https://clue.io/

Up-regulated or higher (300):
ABCC9, ABL2, ACOT11, ADAM17, ADAMTS20, ADGRE3, ADGRF1, ADRA1B, ADRB1, AKIRIN2-AS1, ALOX12, ANKRD34C, APAF1, ARHGEF5, ARL5A, ARMC1, ATP1B4, ATP4A, B3GAT3, BAHCC1, BCAP31, BCL2, BFAR, BLK, BZW2,
CA10, CACNA1G, CACNG5, CADM4, CCAR2, CCDC144A, CCDC87, CCT8, CDC14A, CDC34, CDIP1, CDKL5, CFAP46, CHIA, CHMP6, CHODL, CHRNB3, CKM, CLDN17, CNGA3, CNTN5, CNTN6, COL4A3, COX7A2L, CREB5,
CRHR2, CRYBA1, CRYBA2, CSH1, CSH2, CSRP3, CTNND2, CYLC1, CYRIB, DCAF13, DCPS, DCUN1D2, DDX28, DDX3X, DGCR6L, DHX34, DMC1, DOP1A, DPEP3, DPY19L1, DPY19L1P1, EGFL6, ELF5, ELOVL5, EPB41L4A,
EPN2, EPO, ERV3-2, FASN, FCF1, FKBP15, FN3KRP, FOXA2, FOXE1, FRMPD1, FUT7, FZD9, GABARAPL3, GALR2, GBX2, GH2, GHSR, GJA9, GNGT1, GOLGA2P5, GPR75, GRIK1, GRIP1, GRM1, GRM7,
GSDMD, GUCA1B, H3-4, H4C6, HCG4, HERC2P3, HLA-C, HLA-DRB4, HOXD12, HS3ST1, HSD3B1, HTR3B, HTR7, ICE2, IDI2-AS1, IL17A, IL23A, IL3, IL5RA, IL6R, ILRUN, IPO8, IRF4, KCNJ13, KIAA0087,
KIDINS220, KIF1A, KIF24, KLF17P1, KLK15, KRT3, KRT36, L3MBTL1, LAMB4, LAP3, LILRP2, LINS1, LLPH, LOC646934, LOC79999, LPIN2, LRAT, LRTM1, MACF1, MAD2L1, MAGEB3, MAGEL2, MCM3AP, MCUB, METTL9,
MNS1, MRPL20, MRS2, MRTFA, MSH6, MTMR14, MTRF1L, MYEF2, MYH13, MYLK, MYO7A, MYOZ2, NAT10, NEU2, NEUROG2, NFASC, NGB, NHLRC2, NID2, NKRF, NOL10, NOVA2, NPTN, NRDC, NRDE2,
NUCLEOLIN, OGFOD3, OLFML1, OLFML2A, OR10H1, OR51E2, OR7C1, ORAI2, P2RY10, PAOX, PAX3, PCDHA2, PCDHGA11, PCDHGA8, PCMTD2, PCSK2, PCSK5, PCYT2, PDE4DIP, PDIA6, PEX11A, PGRMC1, PIK3R3, PIP, PIWIL1,
PKD2L2, PPP6C, PRKACG, PRKY, PSAP, PTENP1, PTK6, PTPRC, PVT1, RAB40C, RANBP9, RASA3, RBCK1, RBM23, RECQL5, RGS11, RNASE2, RNF6, RNLS, RPA4, RPL5, RPN1, RPS17, RRAGB, RRBP1,
RTF1, RXRG, SAA3P, SCARB1, SCN7A, SDHC, SEMA3D, SERINC1, SF3A2, SLC12A6, SLC12A7, SLC12A9, SLC13A4, SLC18A3, SLC6A2, SLCO5A1, SLITRK2, SMARCE1, SMIM14, SNCG, SNRNP200, SNTG2, SNX17, SNX29P2, SORCS3,
SOX1, SP2, SPACA1, SPAG8, SPATA31C2, SPG7, SPIDR, SRSF9, ST8SIA3, ST8SIA5, STK38, STX16, STXBP1, SYNJ2BP, TAAR2, TAF13, TAF7, TARDBP, TBX1, THAP9, TLL2, TLX2, TMED10, TMEM143, TMOD2,
TOP6BL, TPPP3, TRPC5, TTLL5, TTTY2, UFSP2, ULBP2, ULK2, UNC93A, USP2, UTP6, VPS33A, WNT3, YOD1, YTHDC2, ZBTB14, ZNF165, ZNF205, ZNF205-AS1, ZNF274, ZNF280D, ZNF446, ZNF549, ZP2, ZPR1P1

Down-regulated or lower (300):
UBE2D4, CCL20, CLDN16, SSNA1, AGO1, BEST1, KIF1C, GLRA2, RPS10, OR5I1, LRP10, APOBEC3C, GLI1, LOC100507424, TSPY1, KRT38, ART1, MCPH1, GCGR, NTN3, TCP11L1, SSTR1, FRMD8, WDCP, RBM34,
ICAM1, B4GALNT1, IDS, UBC, CEND1, RGR, SERPINA10, PHOX2A, HOXA6, PSG7, RAD54L2, RPS12, ACAD10, GABRR2, MED22, NT5M, RPS6KB2, NSFL1C, RAB36, POLR3F, HAUS6, AQP2, TMC7, TRBV10-2, ATP6V0A2,
PHF2, CDK19, OR12D2, RPL27, CLCNKB, C12orf43, BTN3A1, ABCD1, METTL2B, GSK3A, LRCH3, DEFB126, SAG, RAB5B, ALS2CL, IKZF4, ASCL3, ADARB1, PSMC5, SCAND2P, GPR50, LOC730227, RGSL1, PCBD1, REEP4,
AIRIM, DMTN, HK3, RRS1, ZBTB7B, TOR1A, RPS3, RPL17, MTMR3, PPFIA2, ETAA1, STX11, SFT2D2, SMYD5, RBPJL, SMG6, GJB1, SSBP3, SPIN1, CAMKV, HPS1, OTUD4, SLC6A5, TRAIP, ZFX,
PRR5, CHIT1, RPL18, PTPN6, KRT76, PRKRIP1, ZIC4, ARHGEF38, SNTB1, IGHG1, YEATS4, RRP1, KRT37, ASB1, MSC, SLC66A1, NCKAP1, PDCL, PPP3CB, PER2, CASR, KCNAB3, RPL11, FAXDC2, CCDC30,
LIMK1, STK11, CHRNA2, SSX7, EIF2B3, BPY2, FOXG1, HLA-DQB2, GSN-AS1, GEMIN7, GRIN1, SLC14A2, F2R, DGCR5, CACNG1, CCDC93, TRPV5, KRTAP5-8, SEMA7A, MELTF, DDX47, TCF20, SETD4, GTSE1, IQCB1,
ANKH, LOC100131532, AMBN, AQR, GJB4, RBBP9, THRAP3, LDLR, ANKRD12, CHRNE, BRSK2, CLBA1, STYXL1, PTPN9, C14ORF56, TRIM27, NSUN3, PRMT2IP, RPL36A, SEPHS2, COG2, PGAP3, NCS1, YBX2, SMAD9,
EEF1AKMT2, CNOT9, WDR55, RPL24, HMG20B, LINC00474, MNX1, APOOL, CTDSP2, KCNJ5, GINS3, AMELY, TRIM32, TRMT1, RPS18, PANK4, WT1-AS, EXTL3, RGS6, S100A13, MYO9B, FAN1, GPATCH4, CHD8, INPP4B,
HUS1, RCVRN, ACKR2, RPL21, ACTR1B, TTC33, RFXANK, AKIP1, ATG13, PITPNB, CAMK2A, PRRC2A, TNR, NUP153, GRK6, RPL23A, FBXO41, KCNJ8, RPL32, SMO, FBXL18, NUP160, NFIC, SCARB2, TEX261,
LINC01565, KRTAP5-9, MAZ, RPS27, KRT75, PCDH17, SGK2, COA7, ANGPT4, NEUROD2, CDKN2A-AS1, PRR16, PCGF1, PI4K2A, ZNF335, UBOX5, IRS4, CSRP1, CRYGA, MAPK4, DHX30, ZNF273, PDK2, RARB, MOS,
NPHS2, FBXO22, DNAAF8, HACL2, ERCC3, STK16, FXR2, IPO9, POLR1B, PABPN1, SMIM7, ZCCHC2, POU3F1, USP25, OXSM, ABI2, FAM86C1P, DUSP4, FAF2, LOC339290, TNFRSF13B, LRRC75B, PPARD, PRKN, ZNHIT6,
FAM76A, HAP1, TRIOBP, SQSTM1, ZNF688, RRN3P1, MRPL34, VSX1, EPHA1, DNAJC8, SPDEF, RNF123, CD6, TRD, RABGGTB, METTL1, PPM1F, RPS3A, ACBD3, KIR2DS5, TUBGCP4, HS6ST1, FIP1L1, KCNH1, KXD1

Gene set: RXFP4 knockdown 96h HCC515
